Gene set: USO1
Organism: Homo sapiens
Source: Harmonizome dataset CM4AI KOLF21J CRISPRi Gene Perturbation Atlas
Set type: gene perturbation
Association: gene-gene perturbation associations by differential expression of gene A following perturbation of gene B
Measurement: gene expression by RNA-seq
USO1 vesicle transport factor. The protein encoded by this gene is a peripheral membrane protein which recycles between the cytosol and the Golgi apparatus during interphase. It is regulated by phosphorylation: dephosphorylated protein associates with the Golgi membrane and dissociates from the membrane upon phosphorylation. Ras-associated protein 1 recruits this protein to coat protein complex II (COPII) vesicles during budding from the endoplasmic reticulum, where it interacts with a set of COPII vesicle-associated SNAREs to form a cis-SNARE complex that promotes targeting to the Golgi apparatus. Alternative splicing results in multiple transcript variants. [provided by RefSeq, Feb 2014] (NCBI Entrez Gene Database, 8615)

Increased expression (244):
HBA2, UGT1A8, PDYN, ZNF467, CASP5, CLEC19A, LRRC56, HBA1, LYVE1, FETUB, SIGLEC1, FGL1, SCGB3A1, USH1G, PLVAP, TMPRSS11F, RNF17, RASL10A, MYO7B, UCN, NPAP1, TANGO6, SPINK4, ASB17, C19orf67,
MYOM3, B3GNT6, ATOH1, ASGR2, OR4D9, MYL3, MAS1, CLCF1, FGF9, PRSS21, TMEM184A, KRT78, ADAT3, TNIP3, BAAT, C1orf146, TDRD6, SLC28A2, KIAA2012, TTPA, COXFA4L2, F2, RIMBP3C, DSPP, FAM3D,
LY6S, PLAAT2, H3-5, NECTIN4, PTH1R, SRGN, TBC1D3L, TMPRSS4, IGSF22, PROC, TMEM40, CLXN, DNAAF8, SPDYE8, LOC122526780, SMIM31, ARMH2, MAJIN, H2BW1, GARIN1A, VXN, MSANTD5, RTL9, GPR37L1, OSTN,
GDF6, TMEM235, CD79A, HPR, NXPE1, MBD5, C1orf87, RHOXF2, OAS3, CDX1, ATP13A5, SIM2, TLR6, HAL, VCX3A, VCX3B, MS4A13, ATP2B3, CLDN23, S100G, TMEM179, TBX3, MIP, DDX43, TBC1D28,
BCL2L15, EBF2, UBXN10, DND1, RGS13, CTLA4, TAGAP, SDS, DYTN, SMIM22, HSF4, TMIGD2, CALML6, RBBP8NL, FCN3, KPNA1, SH2D1B, POF1B, RORC, GP2, CST1, DRD3, GDPD3, P2RY13, NACA2,
COMP, ANKRD55, PPP1R14D, RGCC, SMR3B, APOC4, VAV1, ADGRA1, GSTT2B, C11orf91, DPRX, CDHR5, C11orf16, PRSS33, DLX3, SLCO2B1, PRG2, OR52I2, NYX, DMRTB1, MEIG1, CYP3A43, A1CF, C22orf31, PRAP1,
CFP, OXER1, ISLR2, SPINT4, NRGN, NEUROD2, SSTR1, ITGAL, STOML3, MZB1, CD8B, TTC24, USP32, FUT3, RNF224, CCDC70, ABCA10, C9orf57, ANKRD33, OR56B1, EOMES, DNAH5, GDF5, ETNPPL, IL18,
GLRA3, VCX, MAP2K1, GADL1, ACP6, LGI2, SMC2, ZNF892, TACC1, EFCAB11, EDC3, C11orf71, IQCK, LEKR1, SASH1, ZNF227, RASSF7, INTU, ME3, NXF1, CAMK4, AMBRA1, MKRN2OS, SGK3, MAPKAPK2,
C16orf46, BASP1, ACOX1, CHL1, LURAP1L, MMP24, ZNF451, ADGRG1, ROBO2, ADGRD2, ANO10, ANP32A, PLXNA1, BAIAP2L2, LMLN, CSMD1, SLC12A9, ARHGAP9, TMEM171, NLRP7, ATXN7L2, IFIT2, GALNT9, CPB2, ADRA2A,
DIPK2A, OSBPL1A, SLC48A1, RRAGA, PLPPR4, SRP54, LPAR1, MAVS, XIAP, PPP2R1B, ANKLE2, SLC23A2, FKBP11, FARP2, GTF2H2C, CENPI, GUK1, SOX13, AP1AR

Decreased expression (110):
- UPK1B (uroplakin 1B)
- XXYLT1 (xyloside xylosyltransferase 1)
- SCAMP4 (secretory carrier membrane protein 4)
- RABIF (RAB interacting factor)
- C16orf54 (chromosome 16 open reading frame 54)
- CCDC22 (CCC complex scaffolding subunit CCDC22)
- HEY1 (hes related family bHLH transcription factor with YRPW motif 1)
- SEMA5A (semaphorin 5A)
- FANCM (FA complementation group M)
- PPM1M (protein phosphatase, Mg2+/Mn2+ dependent 1M)
- NICN1 (nicolin 1, tubulin polyglutamylase complex subunit)
- SMIM47 (small integral membrane protein 47)
- C1QTNF2 (C1q and TNF related 2)
- FOSB (FosB proto-oncogene, AP-1 transcription factor subunit)
- FZD1 (frizzled class receptor 1)
- SLC37A2 (solute carrier family 37 member 2)
- C3orf80 (chromosome 3 open reading frame 80)
- CFAP99 (cilia and flagella associated protein 99)
- OXT (oxytocin/neurophysin I prepropeptide)
- CYP4Z1 (cytochrome P450 family 4 subfamily Z member 1)
- SLCO1C1 (solute carrier organic anion transporter family member 1C1)
- LRRC63 (leucine rich repeat containing 63)
- KRTAP13-4 (keratin associated protein 13-4)
- GDNF (glial cell derived neurotrophic factor)
- SLC23A1 (solute carrier family 23 member 1)
- HAS1 (hyaluronan synthase 1)
- KIF19 (kinesin family member 19)
- TGM6 (transglutaminase 6)
- LIF (LIF interleukin 6 family cytokine)
- CPLANE2 (ciliogenesis and planar polarity effector complex subunit 2)
- KY (kyphoscoliosis peptidase)
- FRG2C (FSHD region gene 2 family member C)
- CCDC154 (coiled-coil domain containing 154)
- EXD1 (exonuclease 3'-5' domain containing 1)
- CEND1 (cell cycle exit and neuronal differentiation 1)
- FAM177B (family with sequence similarity 177 member B)
- IFT70A (intraflagellar transport 70A)
- TDRD10 (tudor domain containing 10)
- F11 (coagulation factor XI)
- SLC2A9 (solute carrier family 2 member 9)
- OXGR1 (oxoglutarate receptor 1)
- SMKR1 (small lysine rich protein 1)
- CCL25 (C-C motif chemokine ligand 25)
- WNT9B (Wnt family member 9B)
- SPDYE21 (speedy/RINGO cell cycle regulator family member E21)
- NDUFS3 (NADH:ubiquinone oxidoreductase core subunit S3)
- MANSC1 (MANSC domain containing 1)
- CLASRP (CLK4 associating serine/arginine rich protein)
- ICA1 (islet cell autoantigen 1)
- TMEM242 (transmembrane protein 242)
- SCO2 (synthesis of cytochrome C oxidase 2)
- RASIP1 (Ras interacting protein 1)
- SUPT7L (SPT7 like, STAGA complex subunit gamma)
- FLOT2 (flotillin 2)
- VPS37A (VPS37A subunit of ESCRT-I)
- CRABP2 (cellular retinoic acid binding protein 2)
- STAG2 (STAG2 cohesin complex component)
- DDX51 (DEAD-box helicase 51)
- ZSWIM8 (zinc finger SWIM-type containing 8)
- TMEM184B (transmembrane protein 184B)
- ZNF524 (zinc finger protein 524)
- CDV3 (CDV3 homolog)
- SRCAP (Snf2 related CREBBP activator protein)
- SMARCA4 (SWI/SNF related BAF chromatin remodeling complex subunit ATPase 4)
- RAP2C (RAP2C, member of RAS oncogene family)
- HYAL2 (hyaluronidase 2)
- GRK4 (G protein-coupled receptor kinase 4)
- KCNAB1 (potassium voltage-gated channel subfamily A regulatory beta subunit 1)
- MRPS26 (mitochondrial ribosomal protein S26)
- M6PR (mannose-6-phosphate receptor, cation dependent)
- C5 (complement C5)
- SGF29 (SAGA complex associated factor 29)
- SYCP2L (synaptonemal complex protein 2 like)
- SLC35A2 (solute carrier family 35 member A2)
- SCAND1 (SCAN domain containing 1)
- HPS4 (HPS4 biogenesis of lysosomal organelles complex 3 subunit 2)
- NXT1 (nuclear transport factor 2 like export factor 1)
- RELCH (RAB11 binding and LisH domain, coiled-coil and HEAT repeat containing)
- KLK8 (kallikrein related peptidase 8)
- DCDC2 (doublecortin domain containing 2)
- ACER3 (alkaline ceramidase 3)
- MRM3 (mitochondrial rRNA methyltransferase 3)
- ZNF750 (zinc finger protein 750)
- GFY (golgi associated olfactory signaling regulator)
- CRIP1 (cysteine rich protein 1)
- GORASP1 (golgi reassembly stacking protein 1)
- RASL11B (RAS like family 11 member B)
- ZNF225 (zinc finger protein 225)
- GLCCI1 (glucocorticoid induced 1)
- ZNF154 (zinc finger protein 154)
- GPR139 (G protein-coupled receptor 139)
- DOLPP1 (dolichyldiphosphatase 1)
- NEK4 (NIMA related kinase 4)
- GPM6A (glycoprotein M6A)
- USO1 (USO1 vesicle transport factor)
- SMAD9 (SMAD family member 9)
- RBM11 (RNA binding motif protein 11)
- GFPT2 (glutamine--fructose-6-phosphate transaminase 2)
- AP3S1 (adaptor related protein complex 3 subunit sigma 1)
- MRPL30 (mitochondrial ribosomal protein L30)
- DCTN6 (dynactin subunit 6)
- TSLIG3C (tRNA splicing ligase complex subunit 3C)
- CCDC71 (coiled-coil domain containing 71)
- MINAR1 (membrane integral NOTCH2 associated receptor 1)
- ZNF324 (zinc finger protein 324)
- AP2S1 (adaptor related protein complex 2 subunit sigma 1)
- TMEM120A (transmembrane protein 120A)
- MAPRE1 (microtubule associated protein RP/EB family member 1)
- IGSF21 (immunoglobin superfamily member 21)
- LAMP2 (lysosome associated membrane protein 2)
